CPC006 HT115 6H-vorinostat-10.0
Homo sapiens, Enrichr library LINCS L1000 Chem Pert

Set type: genes differentially expressed after treatment with a drug or compound
Resource: https://clue.io/

Up-regulated or higher (193):
ABCC6 ABCC8 ABCD1 ABI2 ACAT2 ACKR4 ACOX1 ACSBG2 ADAM20 ADCY9 AKAP10 AKAP17A AKR1C2 ALAD ALAS1 ALDH7A1 ALOX15 ALOX5AP ALOXE3 ANGPTL2 ANKRA2 ANO10 ANXA7 APBA1 APEH
APIP APOE ARFGAP1 ARHGAP22 ARHGAP28 ARHGAP35 ARHGDIA ARID1A ARL4C ASAP3 ATAD2 ATF5 ATP6V0A2 ATP6V1D ATXN2L AVEN BAP1 BAX BEST2 BFSP2 BIRC2 BMP15 BNIP3 BTN2A2 C11orf71
C9ORF38 CA12 CA5BP1 CACNA1D CALM1 CAPN9 CAPRIN1 CAT CBFB CCDC144A CCDC59 CCKBR CCNA1 CCND2 CD1B CD44 CDC16 CDC42EP1 CDIP1 CDKN2A CDKN2D CELSR3 CEP57 CEP68 CEP72
CEP85 CHMP4A CLCN7 CLPTM1 CLU CMA1 CNOT3 CNOT8 COCH COG4 COL18A1 COL1A1 COPS7B COPS8 COPZ2 CPNE6 CREG1 CREM CRISP1 CYP39A1 DAPK1 DDX52 DECR2 DEFB1 DHRS12
DLEC1 DMTN DNAH3 DNMT3L DR1 DRD1 DUSP1 EI24 ENSA EPHA3 EPOR ESRRA F10 FBXL14 FBXO24 FCAR FOSL2 FOXC2 FOXO4 FYN GADD45A GHR GJB5 GNAI3 GRK6
GTF2H3 H2AX IGFBP1 IKBKB IL22RA1 ISOC1 ITFG1 ITGB3 ITSN2 KAT7 KHDRBS3 KIF15 KIF18B KIF5C LAMA3 MAP2K2 MAP3K4 MCOLN1 MEAK7 MELK MIA2 MINDY1 MTERF3 MTMR7 NABP2
NBR1 NCOA3 NCR3 NIBAN1 NOTCH1 NPRL2 NPRL3 NR0B1 NR2F6 NRG1 NSG2 NUDCD3 PAGR1 PATJ PLS1 PMPCA PNLIPRP2 POU3F2 PPIG PRCP PROS1 PRY RAB11B RAB3GAP2 RARB
RELB SLC17A7 SNCA SOS2 ST3GAL6 STK10 STX1A TAF7L TAF9B TEDC2 TJP1 TMEM184B TSPOAP1 VCAM1 VWA7 WWC2 ZNF586 ZNF821

Down-regulated or lower (131):
- ACTR2 (actin related protein 2)
- ADD3 (adducin 3)
- ADSL (adenylosuccinate lyase)
- AKR1C1 (aldo-keto reductase family 1 member C1)
- ALX3 (ALX homeobox 3)
- ANXA2P3 (annexin A2 pseudogene 3)
- AP1M2 (adaptor related protein complex 1 subunit mu 2)
- AP3D1 (adaptor related protein complex 3 subunit delta 1)
- APOBEC3G (apolipoprotein B mRNA editing enzyme catalytic subunit 3G)
- AQP1 (aquaporin 1 (Colton blood group))
- AQP7 (aquaporin 7)
- ARAP2 (ArfGAP with RhoGAP domain, ankyrin repeat and PH domain 2)
- ARHGEF15 (Rho guanine nucleotide exchange factor 15)
- ARID4B (AT-rich interaction domain 4B)
- ARID5B (AT-rich interaction domain 5B)
- ATG3 (autophagy related 3)
- ATP5PO (ATP synthase peripheral stalk subunit OSCP)
- ATP6V0E1 (ATPase H+ transporting V0 subunit e1)
- ATP6V1E1 (ATPase H+ transporting V1 subunit E1)
- AXIN1 (axin 1)
- BACE1 (beta-secretase 1)
- BAHCC1 (BAH domain and coiled-coil containing 1)
- BICD2 (BICD cargo adaptor 2)
- CACNB1 (calcium voltage-gated channel auxiliary subunit beta 1)
- CADM4 (cell adhesion molecule 4)
- CASP3 (caspase 3)
- CBS (cystathionine beta-synthase)
- CCNT2 (cyclin T2)
- CD6 (CD6 molecule)
- CDC14A (cell division cycle 14A)
- CDC25B (cell division cycle 25B)
- CDC42EP4 (CDC42 effector protein 4)
- CDKN1C (cyclin dependent kinase inhibitor 1C)
- CHD3 (chromodomain helicase DNA binding protein 3)
- CHP2 (calcineurin like EF-hand protein 2)
- CLDN7 (claudin 7)
- CLIP1 (CAP-Gly domain containing linker protein 1)
- COL4A3 (collagen type IV alpha 3 chain)
- COMMD8 (COMM domain containing 8)
- CRB1 (crumbs cell polarity complex component 1)
- CROCC (ciliary rootlet coiled-coil, rootletin)
- CRTC3 (CREB regulated transcription coactivator 3)
- CRY2 (cryptochrome circadian regulator 2)
- CSPG5 (chondroitin sulfate proteoglycan 5)
- CTRL (chymotrypsin like)
- CYTH1 (cytohesin 1)
- DAXX (death domain associated protein)
- DCAF8 (DDB1 and CUL4 associated factor 8)
- DDX3X (DEAD-box helicase 3 X-linked)
- DMAC2L (distal membrane arm assembly component 2 like)
- DNAJC4 (DnaJ heat shock protein family (Hsp40) member C4)
- DNM2 (dynamin 2)
- DOCK6 (dedicator of cytokinesis 6)
- DPYSL4 (dihydropyrimidinase like 4)
- DSP (desmoplakin)
- DYRK1B (dual specificity tyrosine phosphorylation regulated kinase 1B)
- EFCAB11 (EF-hand calcium binding domain 11)
- EHD1 (EH domain containing 1)
- EIF1AX (eukaryotic translation initiation factor 1A X-linked)
- EIF3M (eukaryotic translation initiation factor 3 subunit M)
- ELK4 (ETS transcription factor ELK4)
- EMC7 (ER membrane protein complex subunit 7)
- EPAS1 (endothelial PAS domain protein 1)
- EPHA2 (EPH receptor A2)
- FBN1 (fibrillin 1)
- FEV (FEV transcription factor, ETS family member)
- FHL2 (four and a half LIM domains 2)
- FKBP1A (FKBP prolyl isomerase 1A)
- FXYD7 (FXYD domain containing ion transport regulator 7)
- GAPDH (glyceraldehyde-3-phosphate dehydrogenase)
- GBX1 (gastrulation brain homeobox 1)
- GHITM (growth hormone inducible transmembrane protein)
- GNG11 (G protein subunit gamma 11)
- GOSR2 (golgi SNAP receptor complex member 2)
- GPAA1 (glycosylphosphatidylinositol anchor attachment 1)
- GPR137 (G protein-coupled receptor 137)
- GTF2H5 (general transcription factor IIH subunit 5)
- H3C8 (H3 clustered histone 8)
- HEBP1 (heme binding protein 1)
- HFE (homeostatic iron regulator)
- HILPDA (hypoxia inducible lipid droplet associated)
- HINT1 (histidine triad nucleotide binding protein 1)
- HLA-DMA (major histocompatibility complex, class II, DM alpha)
- HLF (HLF transcription factor, PAR bZIP family member)
- HLTF (helicase like transcription factor)
- HS6ST1 (heparan sulfate 6-O-sulfotransferase 1)
- ITCH (itchy E3 ubiquitin protein ligase)
- JMJD6 (jumonji domain containing 6, arginine demethylase and lysine hydroxylase)
- KCNA6 (potassium voltage-gated channel subfamily A member 6)
- KCNJ12 (potassium inwardly rectifying channel subfamily J member 12)
- KIF5B (kinesin family member 5B)
- LINC01565 (long independently transcribed non-coding RNA 1565)
- LOC100508797
- LPGAT1 (lysophosphatidylglycerol acyltransferase 1)
- MYO1F (myosin IF)
- NALF2 (NALCN channel auxiliary factor 2)
- NIPSNAP1 (nipsnap homolog 1)
- NPAS2 (neuronal PAS domain protein 2)
- NR2E3 (nuclear receptor subfamily 2 group E member 3)
- NRAS (NRAS proto-oncogene, GTPase)
- NUDT21 (nudix hydrolase 21)
- NUSAP1 (nucleolar and spindle associated protein 1)
- OGT (O-linked N-acetylglucosamine (GlcNAc) transferase)
- PCBD1 (pterin-4 alpha-carbinolamine dehydratase 1)
- PCM1 (pericentriolar material 1)
- PHKB (phosphorylase kinase regulatory subunit beta)
- PPP1R17 (protein phosphatase 1 regulatory subunit 17)
- PRR15L (proline rich 15 like)
- PSMC4 (proteasome 26S subunit, ATPase 4)
- PSMD10 (proteasome 26S subunit, non-ATPase 10)
- PUM2 (pumilio RNA binding family member 2)
- RBM6 (RNA binding motif protein 6)
- RECK (reversion inducing cysteine rich protein with kazal motifs)
- RFX5 (regulatory factor X5)
- SH3BP5 (SH3 domain binding protein 5)
- SMNDC1 (survival motor neuron domain containing 1)
- SPATA6 (spermatogenesis associated 6)
- SYNRG (synergin gamma)
- TAF6 (TATA-box binding protein associated factor 6)
- TRMT5 (tRNA methyltransferase 5)
- UBE2L6 (ubiquitin conjugating enzyme E2 L6)
- VAV3 (vav guanine nucleotide exchange factor 3)
- VPS26C (VPS26 endosomal protein sorting factor C)
- WDR26 (WD repeat domain 26)
- ZNF148 (zinc finger protein 148)
- ZNF783 (zinc finger protein 783)
- ZNF787 (zinc finger protein 787)
- ZNF79 (zinc finger protein 79)
- ZNHIT2 (zinc finger HIT-type containing 2)
- ZNHIT3 (zinc finger HIT-type containing 3)
- ZNHIT6 (zinc finger HIT-type containing 6)
